# CPC006 A549 6H-BRD-A18763547-10.0

Organism: Homo sapiens
Source: Enrichr library LINCS L1000 Chem Pert
Set type: genes differentially expressed after treatment with a drug or compound
Resource: https://clue.io/

Up-regulated or higher (210):
ABCC10, ABI2, ABR, ACTG1, ADAM11, ADCY2, ADCYAP1, ADD3, ADH5, AGL, AK2, AKR1C1, AKR1C2, ALG8, AMACR, AMDHD2, ANGPT2, ANKRD17, ANP32A, ANP32A-IT1, AP2S1, APEH, APOC1, APOE, AQP1,
ARHGAP12, ARHGAP33, ARHGAP35, ARHGEF3, ARID3B, ASMT, ASRGL1, ATP1A1, ATP2B1, ATP2C1, ATP5F1D, ATP6V0C, B9D2, BAX, BHLHE40, BIRC2, BTBD2, C2CD5, C5, CA14, CA3, CA4, CACNG4, CACNG5, CACYBP,
CALU, CAPN10, CARMIL1, CASC3, CAV2, CAV3, CBFA2T2, CBLL1, CCDC22, CCDC6, CCL25, CCR9, CCT6A, CD33, CD44, CDC20, CDC25B, CDH3, CEP76, CFH, CGREF1, CHCHD7, CHM, CHRDL1, CHRNA9,
CHRNG, CIZ1, CLDN18, CLEC4A, CLTA, COL1A1, COL8A2, COPZ2, CPD, CRBN, CRISP1, CROCC, CT62, CTBP2, CUL4B, CUL5, DAZAP2, DCAF10, DHRS12, DLEC1, DLGAP4, DNAH6, DNMT3L, DPM2, DPP3,
DSG2, DST, DUSP22, DUSP5, ECH1, EDA, EDA2R, EEF1E1, EIF1AX, ELAVL1, ELP4, EMC7, EN1, EP400, EPHA3, EPOR, EPPK1, ETHE1, ETV2, FAIM, FAM53C, FBXL12, FBXO9, FERRY3, FFAR2,
FOSL2, FOXRED2, FRS2, FUS, GABRB3, GCLC, GLP2R, GNAI2, GNAI3, GNB5, GPR22, GTF2H3, GTPBP1, GTSE1, H3C3, HAS1, HAUS5, HCFC2, HDAC6, HEMK1, HIGD1A, HIGD1B, HIGD2A, HLF, HNF4A,
HNF4G, HRC, HRH3, HSD17B11, INF2, IRS4, ITGA4, ITGA7, ITPR1, JPT2, JUN, KIAA0753, KIF5C, LAP3, LOC145678, MAIP1, MNAT1, MPC2, MVB12B, NAXD, NOS3, NOSIP, NOTCH1, NPEPL1, NQO2,
NR3C1, P4HA2, PAX4, PCGF2, PHKB, PKP3, PLCE1, PLSCR3, PPARG, PPFIBP1, PRKAG2, PROS1, PTK2B, RAD50, RAP1GAP, RBM6, REEP4, REEP5, RPA1, RREB1, SORBS3, SOX11, SPAG7, STAT1, SYK,
TAOK1, TLCD3A, TRAPPC3, TRIM13, UBE2C, UNC93B1, WSB1, ZC3H7B, ZNF287, ZWINT

Down-regulated or lower (129):
- AAMP (angio associated migratory cell protein)
- ABHD2 (abhydrolase domain containing 2, acylglycerol lipase)
- ACAA1 (acetyl-CoA acyltransferase 1)
- ACADL (acyl-CoA dehydrogenase long chain)
- ACOT7 (acyl-CoA thioesterase 7)
- ACTB (actin beta)
- ACTR5 (actin related protein 5)
- ADAM17 (ADAM metallopeptidase domain 17)
- ADAM3A (ADAM metallopeptidase domain 3A (pseudogene))
- ADAM5 (ADAM metallopeptidase domain 5 (pseudogene))
- ADCK2 (aarF domain containing kinase 2)
- ADRA1A (adrenoceptor alpha 1A)
- ADRB1 (adrenoceptor beta 1)
- AGGF1 (angiogenic factor with G-patch and FHA domains 1)
- AHCYL2 (adenosylhomocysteinase like 2)
- AHNAK (AHNAK nucleoprotein)
- AIRE (autoimmune regulator)
- AKTIP (AKT interacting protein)
- ANGPTL4 (angiopoietin like 4)
- ARHGAP25 (Rho GTPase activating protein 25)
- ARNT (aryl hydrocarbon receptor nuclear translocator)
- ARSJ (arylsulfatase family member J)
- ATP5MJ (ATP synthase membrane subunit j)
- ATP6V1D (ATPase H+ transporting V1 subunit D)
- ATP8B2 (ATPase phospholipid transporting 8B2)
- AURKA (aurora kinase A)
- B4GALT4 (beta-1,4-galactosyltransferase 4)
- BBLN (bublin coiled coil protein)
- BID (BH3 interacting domain death agonist)
- BLMH (bleomycin hydrolase)
- BMAL1 (basic helix-loop-helix ARNT like 1)
- BRAP (BRCA1 associated protein)
- BTD (biotinidase)
- C14orf93 (chromosome 14 open reading frame 93)
- C22orf31 (chromosome 22 open reading frame 31)
- CACNA1I (calcium voltage-gated channel subunit alpha1 I)
- CADM3 (cell adhesion molecule 3)
- CASK (calcium/calmodulin dependent serine protein kinase)
- CCND3 (cyclin D3)
- CD320 (CD320 molecule)
- CD68 (CD68 molecule)
- CD84 (CD84 molecule)
- CDC27 (cell division cycle 27)
- CDIP1 (cell death inducing p53 target 1)
- CES3 (carboxylesterase 3)
- CHD8 (chromodomain helicase DNA binding protein 8)
- CHL1 (cell adhesion molecule L1 like)
- CHST3 (carbohydrate sulfotransferase 3)
- CLSTN1 (calsyntenin 1)
- CNNM3 (cyclin and CBS domain divalent metal cation transport mediator 3)
- COPB2 (coat protein complex I subunit beta 2)
- COPZ1 (coat protein complex I subunit zeta 1)
- CYP1A1 (cytochrome P450 family 1 subfamily A member 1)
- DAXX (death domain associated protein)
- DHRS7B (dehydrogenase/reductase 7B)
- DIO1 (iodothyronine deiodinase 1)
- DLK1 (delta like non-canonical Notch ligand 1)
- DNAJB12 (DnaJ heat shock protein family (Hsp40) member B12)
- DNAJB6 (DnaJ heat shock protein family (Hsp40) member B6)
- DPF2 (double PHD fingers 2)
- DPP6 (dipeptidyl peptidase like 6)
- DRAM1 (DNA damage regulated autophagy modulator 1)
- ECPAS (Ecm29 proteasome adaptor and scaffold)
- EED (embryonic ectoderm development)
- EFHC1 (EF-hand domain containing 1)
- EGFR (epidermal growth factor receptor)
- ERI3 (ERI1 exoribonuclease family member 3)
- ETF1 (eukaryotic translation termination factor 1)
- EVA1B (eva-1 homolog B)
- FLAD1 (flavin adenine dinucleotide synthetase 1)
- FXYD7 (FXYD domain containing ion transport regulator 7)
- G3BP2 (G3BP stress granule assembly factor 2)
- GABRE (gamma-aminobutyric acid type A receptor subunit epsilon)
- GABRQ (gamma-aminobutyric acid type A receptor subunit theta)
- GARS1 (glycyl-tRNA synthetase 1)
- GAS7 (growth arrest specific 7)
- GEMIN7 (gem nuclear organelle associated protein 7)
- GNA11 (G protein subunit alpha 11)
- GNPTAB (N-acetylglucosamine-1-phosphate transferase subunits alpha and beta)
- GRIA3 (glutamate ionotropic receptor AMPA type subunit 3)
- GTF2E1 (general transcription factor IIE subunit 1)
- GTF2E2 (general transcription factor IIE subunit 2)
- GUK1 (guanylate kinase 1)
- H2AC8 (H2A clustered histone 8)
- HAUS7 (HAUS augmin like complex subunit 7)
- HIF1AN (hypoxia inducible factor 1 subunit alpha inhibitor)
- HLA-DMA (major histocompatibility complex, class II, DM alpha)
- HSPH1 (heat shock protein family H (Hsp110) member 1)
- IDH3G (isocitrate dehydrogenase (NAD(+)) 3 non-catalytic subunit gamma)
- IL16 (interleukin 16)
- IMPG1 (interphotoreceptor matrix proteoglycan 1)
- INSIG1 (insulin induced gene 1)
- IPO7 (importin 7)
- ITGB4 (integrin subunit beta 4)
- KCND3 (potassium voltage-gated channel subfamily D member 3)
- KIAA0319L (KIAA0319 like)
- LAMA3 (laminin subunit alpha 3)
- LHCGR (luteinizing hormone/choriogonadotropin receptor)
- LINC01565 (long independently transcribed non-coding RNA 1565)
- LMF2 (lipase maturation factor 2)
- LPGAT1 (lysophosphatidylglycerol acyltransferase 1)
- LRRC15 (leucine rich repeat containing 15)
- MAP4K4 (mitogen-activated protein kinase kinase kinase kinase 4)
- MAPK13 (mitogen-activated protein kinase 13)
- MELK (maternal embryonic leucine zipper kinase)
- NFIB (nuclear factor I B)
- NR4A2 (nuclear receptor subfamily 4 group A member 2)
- NRAS (NRAS proto-oncogene, GTPase)
- NRG1 (neuregulin 1)
- OXCT1 (3-oxoacid CoA-transferase 1)
- PLEKHJ1 (pleckstrin homology domain containing J1)
- PPAT (phosphoribosyl pyrophosphate amidotransferase)
- PPWD1 (peptidylprolyl isomerase domain and WD repeat containing 1)
- PRR16 (proline rich 16)
- PTMA (prothymosin alpha)
- PTPRF (protein tyrosine phosphatase receptor type F)
- RAI14 (retinoic acid induced 14)
- RASA1 (RAS p21 protein activator 1)
- RXYLT1 (ribitol xylosyltransferase 1)
- SESN1 (sestrin 1)
- STAT5B (signal transducer and activator of transcription 5B)
- TIMM10B (translocase of inner mitochondrial membrane 10B)
- TMEM267 (transmembrane protein 267)
- TRAPPC13 (trafficking protein particle complex subunit 13)
- TSKU (tsukushi, small leucine rich proteoglycan)
- TSR3 (TSR3 ribosome maturation factor)
- UBE2A (ubiquitin conjugating enzyme E2 A)
- WDTC1 (WD and tetratricopeptide repeats 1)
- XBP1 (X-box binding protein 1)
